Perturbed factor: ZEB2 (DataSet_01_57)
Species: Homo sapiens
Database: KnockTF
Method: differential expression after knockdown or knockout of a transcription factor or cofactor; direction is not given

Most changed genes, in the source's order (500):
SCG5, SERPINB2, PCSK9, COL6A3, TNFAIP6, ZIC2, MYH15, AGR2, NDP, CCDC83, TAF12, ALOX5AP, KRT15, TCN1, GPR143, S100P, GALNT12, CPE, PPL, MPZL2, ODAPH, GPCPD1, PNLIPRP3, SEMA3E, TMEM154,
PLSCR4, TRPM4, FOLR3, PLA2G4A, ACSS2, AQR, RHOBTB1, LIPG, NGFR, CCDC146, RB1, ZEB2, NR3C2, GJA10, ABI3BP, ID2, GABPB2, IRAK1BP1, SLC6A13, KCTD12, TRIM63, MAL2, CALB1, VAMP3, ZNF850,
HINT1, KRT33A, EYS, CFAP119, SLC7A7, CD247, RENBP, TPK1, FBXO32, MAP3K21, INSIG1, GK2, IGFBP3, DDX60L, GIMAP2, COLEC10, PIWIL4, PI3, SLC37A2, TRIB3, SLC5A3, LTB, YOD1, ZNF804A, GPR158,
LOC730101, CADPS2, SPAG4, CDH1, TP53, MICAL1, NIPSNAP3A, SCN3A, HOXC9, LINC01599, ZNF596, CAV3, IL36R, HEY1, SERTAD4, HSD11B1, SEMA3C, DEPDC7, A4GALT, PTGS2, HAS2, AP1S1, RILPL1, MAP1LC3C, CPA3,
DUSP15, CALHM6, ANKRD29, NMRAL2P, TMEM191A, LOC100268168, TMEM87B, PCYOX1L, GPA33, TBL2, RAB27B, CALML5, CLDN1, OPLAH, DUSP6, VTCN1, AQP3, IGSF22, LPIN1, BTN3A2, SHC4, ST3GAL5, NFE2, ADAT2, CTSK,
IL6, ALDOC, NEK7, DSCR8, PSG2, GCLM, ZNF793, DORIP1, NMUR2, SLC22A2, PNKP, FERD3L, ZNF404, SPATS1, RGS4, ZNF283, HOMER1, DLST, CAMK1, WASF3, FN1, DDIT4, NR4A2, SIGLEC9, TULP2,
PTHLH, GMPPA, STC1, CFAP263, MBOAT1, ZC3H11D, LRRC56, EPCAM, TLCD4, STEAP2, ALOX12, NT5DC1, NUCB1, OSCP1, EIF3C, GK, MX2, SPRY4, MYOC, CLRN3, SBSN, FAM24A, NLRC5, MMAB, KIAA0408,
VIPR1, NEK10, IFT172, RBP2, EYA2, SLC25A26, ALDH8A1, TBC1D17, VIP, FAM167B, PAN2, IFTAP, TMTC4, KRTAP3-3, POLD4, SERPINE2, LOX, STX11, MMP1, ADA, ANKRD30B, PTGR2, WLS, MT1E, SLC25A1,
SLC67A1, PSG3, H1-9P, FAM241B, CFAP300, SPINK1, RSPO3, MLLT11, NR2F1, FRMD3, CCDC190, OSBPL6, HCP5, INHBA, ERMAP, LOXL4, PLPP5, PCLO, FDXR, DEPDC1B, ETFB, CCNB1IP1, GCNT1, WWC2, LOC728613,
ELF4, LYRM7, SULT2B1, FGFBP1, SIX6, NOL8, PUS7, BCL7A, ZNF808, PDE2A, SLC27A6, RRP9, MATN3, HHIP, TIMP4, NSMCE1, E2F8, NAA16, TTC9, IL20RB, CFH, HES1, SPTLC3, CDH3, NMU,
BTN3A3, SAMD13, KAT2B, PTPN22, LNP1, GAS8-AS1, MOCOS, GCNA, EXOSC5, NPBWR2, SYN3, TARBP1, CTSO, RELB, RHOD, ADGRB2, GALK2, MALL, OLR1, HDX, NHERF2, NDST3, RAP1GAP2, SLC1A5, KRT76,
OSGEP, XDH, IL7, CCL27, IGFBP1, SCD, BTBD2, CORO2B, BNIPL, CATSPERE, OLFML2B, LLGL2, ITFG2, EEF1A2, LDHC, PDCD1LG2, EDNRB, PRSS50, PRDM14, SLC27A3, DHRS7C, ZNF57, SRMS, OR10H1, THBD,
TSGA10IP, TMEM45B, GNRHR2, RAB3GAP2, ANKLE1, CCND1, LRMDA, PHACTR3, LY96, CITED1, IL17B, MEF2C, ARHGAP10, ADGRF1, DGKK, NIPSNAP3B, HES4, HYOU1, FCRLB, DLG4, HCRT, MMP10, MGAM, ZNF572, RCVRN,
BSG, NEDD9, CH25H, CATSPER1, RSKR, MGC16275, PCDHAC2, PPM1M, SMCO1, GSDMD, KCNJ14, PLEKHA2, LCP1, FAM170B, MORC3, MKNK2, DDIT3, KCNQ5, LOC643733, MAK, RSPH3, SLC5A6, CCL20, ODF2, SLC75A1,
NAGS, RNF182, OR7E24, DKFZp451B082, MAP2, DHCR7, USO1, LINC02915, ZBTB33, NKX6-1, C2CD4C, RBCK1, KLHL11, HAUS7, ZNF70, PTGS1, F2RL2, SLC44A3, CD38, DNAL4, RP2, PTK6, SV2A, GPR15, RBM24,
ROPN1B, LOC100131347, WDR54, GLCE, PLCZ1, SERPIND1, PSME4, HSPA4L, PPDPFL, TAF4B, SORBS2, DENND1C, STEAP3, TGM7, ZFP92, SLC6A1, NALF1, SPAG1, GAA, MMP3, ARL5C, H4C11, MCRIP1, PLIN1, BTBD1,
HVCN1, FGFR3, POLR3E, CYTL1, PHF11, ITIH3, DOCK9, CHEK2, CRELD1, NUDT18, JDP2, CPEB1, RPGRIP1, DPEP2, BZW2, GDPD2, CSN3, GDF3, PRDM8, PCOLCE2, CSF2RB, CHMP6, CLDND2, CASP1, UCN,
REM2, ITPR2, SHE, PCSK5, TXNIP, TMEM64, KLRA1P, SERPINA9, GFUS, RAD51AP1, PDE5A, PLD3, MYF5, C1D, FAM169A, MOCS2, NFE2L3, APOBEC3C, PITX2, FKBP1B, WDR75, FGD4, SGO1, LOC100130987, SH3KBP1,
SLC19A4P, MFAP4, IQCF5, DPAGT1, FZD4, FZD3, MLPH, GPHN, S100A1, MAEL, FOXA3, SLC66A1LP, RAB5C, CYS1, ZNF28, SACK1E, EXOC3-AS1, C17orf58, TMPRSS5, CELA2B, PDZK1IP1, RBM10, CKMT2, SPNS3, SLC9A8,
SUSD5, PPP1R13B, MOSPD3, ROBO3, MT1X, MT1F, INAVA, PAQR5, LOC441454, MED24, SLCO2A1, ACSL3, FBXO39, MOS, MAP3K5, CA14, COL9A3, IFI6, ZNF610, AVPR1B, SYCE2, HOMER2, SLC16A1, MBIP, TFF1
